AD-49-MG76_10uM
Homo sapiens, Harmonizome dataset NIBR DRUG-seq U2OS MoA Box Gene Expression Profiles

Dose=10uM, Clozapine, 5-HT2 Antagonists;Dopamine D4 Antagonists;ADRA1B gene inhibitor targeting ADRA1B, CHRM5, DRD4, HTR1E, HTR1F (Novartis, 135398737)

Link: https://pubchem.ncbi.nlm.nih.gov/compound/135398737
Set type: drug perturbation
Association: gene-drug perturbation associations by differential expression of gene following drug perturbation
Measurement: gene expression by RNA-seq

Increased expression (1):
- SCD (stearoyl-CoA desaturase)
